Organism: Homo sapiens
Source: Harmonizome dataset LINCS L1000 CMAP Signatures of Differentially Expressed Genes for Small Molecules
Set type: small molecule perturbation
Association: gene-small molecule associations by differential expression of gene following small molecule perturbation
Measurement: gene expression by L1000 assay

Increased expression (139):
1060P11.3, ABCC3, ABCG1, AGR2, AKR1C1, AKR1C2, AKR1C3, ANKRD10, ANKRD36B, ANXA4, ARID4B, ATP9A, BACE2, BAZ2B, BHLHE41, BNIP3L, BST2, CALCOCO1, CAMLG, CCNG1, CCNG2, CD55, CDC42BPA, CDH17, CDKN1C,
CFB, CFD, COLEC12, CP, CRIP1, CRISP3, CTDSP2, CTSA, DAPK1, DEPP1, DOCK9, DYNLT3, EDN1, EFNA1, EPS8, ERBB2, ERBB3, FABP4, FAXDC2, FOXO4, FUCA1, GAGE3, GCC2, GLUL, GOLGA8A,
GOLGA8B, GOLGA8H, GRN, GULP1, HBP1, HERC6, HLA-E, HNMT, HSD17B11, IDS, IFI27, IFI44, IFI44L, IFI6, IFITM1, IGBP1, IRS2, ISG15, ISG20, ITGB4, KRT20, LEPROT, LIMS1, LRP10, LY75,
LYZ, MAGEA3, MAGEA6, MAOA, MGLL, MT1M, MTMR11, MUC13, MVP, MX1, MX2, MXI1, NEAT1, NOP53, NPDC1, NUPR1, OAS1, ORAI3, PAN2, PDK4, PHF1, PINK1, PLCB4, POLR1D, PROM1,
PRSS8, PYCARD, RABAC1, RALGDS, RAP1GAP, REG1A, RSRP1, S100P, SAT1, SEL1L3, SELENOP, SLC12A2, SLC35E2B, SOX4, SOX9, SPINK1, SPINT1, SQSTM1, SRPX, STXBP1, SULT1A1, SULT1A2, SYBU, SYF2, SYT17,
TFF1, TFF3, TMC5, TMEM59, TNFSF10, TOX3, TPP1, TSPAN31, TSPAN8, UBE2B, UCP2, VAT1, WDR45, WIPI1

Decreased expression (151):
ACP3, APOBEC3B, ASF1B, ASPM, ATAD2, AURKA, AURKB, BARD1, BIN1, BIRC5, BOP1, BUB1, CCN1, CCNA2, CCNE2, CCNF, CD200, CDC20, CDC25A, CDC42, CDC6, CDC7, CDCA3, CDCA8, CDK1,
CDKN3, CENPA, CENPU, CEP55, CHEK2, CKS1B, CKS2, COL1A1, COL4A6, COL5A1, COQ2, COTL1, CSE1L, CSRP2, CTNNAL1, DLGAP5, DNAJC9, DSCC1, DTL, EBP, EFEMP1, EIF5A, EREG, EXO1, EZH2,
FABP7, FANCG, FANCI, FEN1, FOXM1, GINS1, GINS2, GINS3, GINS4, GJA1, GLIPR1, H2AX, HAT1, HJURP, HMGCS1, HMMR, HPRT1, HSPA14, IDI1, ITGA4, KIF11, KIF15, KIF18B, KIF4A, KRT15,
LBR, LIG1, LMNB1, LMNB2, LSM5, LTF, MAD2L1, MCM10, MCM2, MCM3, MCM4, MCM5, MCM6, MCM7, MELK, MKI67, MSH6, MYBL2, NCAPD3, NCAPG, NCAPG2, NCAPH, NDC80, NEK2, NES,
NUP205, NUSAP1, P3H2, PARP2, PBK, PCNA, PLK1, POLD2, POLE2, POLE3, PPIF, PRC1, PRPS1, PTPRZ1, PUF60, RAD51, RAD51AP1, RANBP1, RFC2, RFC3, RFC4, RFC5, RRM1, RRM2, S100A8,
S100A9, SHCBP1, SMC4, SPARC, SPC25, SRSF3, SUV39H1, TACC3, THBS1, TIPIN, TK1, TMPO, TOP2A, TPX2, TRIP13, TTK, TYMS, UBE2C, UBE2S, UPP1, VCAN, VRK1, YKT6, YWHAE, YWHAH,
ZWINT

Gene set: BRD-K42918627_GSK-2126458_HT29_24_h_3.33_um
